Set: BRD-K90649428
Species: Homo sapiens
Database: Harmonizome dataset LINCS L1000 CMAP Chemical Perturbation Consensus Signatures
Set type: small molecule perturbation
Association: gene-small molecule associations by differential expression of gene following small molecule perturbation
Measurement: gene expression by L1000 assay

Increased expression (190):
FOXO3, ISCA1, MOSPD1, EP300, WIPI2, TRIM52, TUT7, CCSER2, HECA, SETD2, TSNAX, DPP6, FBXO3, HECTD4, RYR2, TSPYL2, PIAS1, RNF6, MARF1, PCDH9, PRKRIP1, RNF103, PCTP, TESK2, HINFP,
GULP1, MIA3, CDK11A, LGR4, ZER1, RUNDC3B, OSBPL8, THUMPD1, HAGH, FAM117A, ATP8A1, FECH, ST13, PPM1B, SCN3A, NMNAT2, CALCOCO1, RMND5A, PIP5K1B, ATG2A, MMUT, FAXDC2, MAN2A2, OTUD3, INTS6,
MARCHF8, PLEKHM1, APBA2, STIL, RFPL3, CROCCP2, CDK19, CTH, CEP104, NPTN, RABGAP1L, BRD1, PRDM2, PSEN1, CDK8, SNRK, GCLC, DUSP8, ORC5, KDM7A, MTMR9, IL18RAP, HAUS3, CCDC186, UGDH,
BLCAP, ZFC3H1, TENT5C, ZSCAN32, SLC9A6, KDM4C, SPATA2, CCPG1, PIK3R3, SEPTIN6, RNF123, MFAP3L, PFKFB2, ZKSCAN5, CEP290, GCH1, PDPK1, SLC31A1, DAAM1, GALNS, CNNM4, NEK4, TRIP4, TIAM1, ARHGEF7,
ATP6V1E1, FAM8A1, CSPP1, LTN1, PIKFYVE, XK, IDS, CLCN3, RAPGEF2, RORA, CSRNP2, DMTF1, TTC13, LPIN1, LEMD3, MICAL2, USP8, SPSB3, UBE3A, SYNE1, ZMYM2, RNF11, RGS7, SQOR, TBPL1,
KLHL18, CWH43, CEP135, KCTD5, EPB42, GPRASP3, ATG13, PIP4K2C, AKAP9, TMCC2, RGS2, GNPTAB, RSRP1, PLEKHB2, ANKMY2, SNCA, SARAF, ATP2B1, DCAF11, BMP2K, HERC1, GATA6, TAX1BP1, TMF1, DNAJB4,
DMTN, FBXL14, FAM3C, GOLGA8H, RNF144A, NCAM1, OMD, DPP8, PHF21A, FOXJ2, SLC25A14, KLHDC10, KCNB1, NOL4, HEXA, AGO4, CERK, LRP2BP, AKAP7, TMEM158, FBXO28, IP6K1, QPCT, ING1, OVGP1,
TNKS, CBLB, KCTD13, WRAP73, GOLGA8A, ARL6IP1, HSD17B12, SCAPER, NUP133, ATG4A, C2CD2L, TTBK2, CAPRIN2, CADPS2, ZFAND6

Decreased expression (251):
TIMP1 SPAG7 PRICKLE3 ARRB1 MPDU1 MAPKAP1 SENP3 MDFI AQP5 OR3A2 PRB3 FARSA PRR4 ZNF219 NUDT3 NOP16 MRPL24 TAF6L RARA BAX GPR68 ABCF2 TRPC4AP HNRNPC CLNS1A
SUMO3 IFNGR2 TRPV4 MLLT1 RARG PCDHGA1 WDR46 SPRR1A FTSJ1 PRPF31 RHOD DDR1 IL36G PITX1 STATH GADD45GIP1 GABBR2 KCNC4 WDR4 EXOSC7 MRPL12 CTNNA1 PMVK TBC1D2 STX10
ZNF428 COA4 DDAH2 ZNRD2 PLD2 KRT17 RGR PMF1 B4GALT7 LPO UBAP2L THOC6 WSB2 PCBP4 PDE6G RAC3 UBTF PRB1 KALRN MVP SIX1 UBL4A TSR1 EFNA2 PDCD2
PRB4 FSTL3 EMP3 CCDC22 ATF6B MECR PDAP1 RBBP9 GART GJA8 SNX17 MPV17 MGAT4B ARL4C SFTPD FLOT1 PRDM8 NLE1 ACTR1B EHMT1 MTNR1B FAM86C1P GTF2H4 NT5C SLC12A4
EMD EHD2 DNAJC17 CASS4 CRYBB3 NREP FADD FOXC2 NDST1 PIP4K2B ST3GAL2 HNRNPAB H2BC11 ZDHHC24 F2RL2 PUS1 SPIDR LSM12 SLC25A42 SMYD5 NPM3 NXT1 RASA3 RNF32 PRMT1
C5AR2 SPRR2B APBA1 WDR3 PPA1 DNAJB5 SPINK5 GNAT2 PDCD5 DDX31 ATN1 VIM RAD51D NOLC1 NEUROG1 TLR2 MRPS34 PSD4 AQP4 ABR PPRC1 PSMC3 MED12 SERPINE1 HSPB6
NCBP2 TBXAS1 CLIC1 BYSL TMEM185B UBE2D4 TP53 VAC14 DAZAP1 NOL12 EDN2 AK2 FHL2 PIGO TSEN2 HPSE2 LHX5 TRIP10 PTMS NEUROG2 TNFRSF10C FLNA LFNG HTR3B BTF3
CDK16 DARS1 ID1 SAA3P BFSP1 FEZF2 HNRNPUL2 ANXA6 DAGLA C1QL1 SRSF7 ANKRD53 BAG1 CD226 RRP9 CIAO2B BRMS1 HSBP1 BCCIP IL5 AHNAK2 TBCB SPRR3 SLC1A7 PEA15
NUBP1 P3H3 APH1A MACROH2A2 IVL GSTP1 CERS2 RAB35 EEF1AKMT2 BCAS4 RPS6KA4 MRPL17 PDE6H THRAP3 MRPL11 MOCS3 KIF1C HTR7P1 FFAR3 RRP1 FUZ FAM215A PFN1 PRMT5 SEMA7A
VEGFB ADRB1 CYREN SBNO2 RABEP1 PFDN6 HIC1 ACTA2 DMC1 BEND5 HCG9 TRPC2 TFE3 SOX12 ITPA OBSCN PSMD8 RYR1 RPE65 ECH1 PLEKHH3 GALK1 OSBPL7 DUOX1 PBX2P1
AQP6
